# HSPA5

Organism: Homo sapiens
Source: Harmonizome dataset LINCS L1000 CMAP CRISPR Knockout Consensus Signatures
Set type: gene perturbation
Association: gene-gene associations by differential expression of gene A following perturbation of gene B
Measurement: gene expression by L1000 assay

heat shock 70kDa protein 5 (glucose-regulated protein, 78kDa). The protein encoded by this gene is a member of the heat shock protein 70 (HSP70) family. It is localized in the lumen of the endoplasmic reticulum (ER), and is involved in the folding and assembly of proteins in the ER. As this protein interacts with many ER proteins, it may play a key role in monitoring protein transport through the cell.[provided by RefSeq, Sep 2010] (NCBI Entrez Gene Database, 3309)

Increased expression (250):
HERPUD1, DNAJB9, NUCB2, HYOU1, SDF2L1, MANF, CRELD2, FKBP11, DDIT3, GFPT1, PDIA4, SLC35B1, PPIB, EDEM1, HSPA13, DNAJC3, EIF2AK3, SEC24D, HSP90B1, SLC7A11, WIPI1, SLC33A1, DDX10, CDK2AP2, P4HB,
MYDGF, CREB3L2, SEL1L, XBP1, PYCR1, STT3A, PDIA3, ARMCX3, DDIT4, CHAC1, ASNS, GLRX, SSR4, ARHGEF2, KDELR3, FICD, FKBP14, SLC39A14, NFIL3, CANX, FKBP2, CEBPG, MAGT1, SRPRB, SEC61A1,
SERP1, PDIA6, TRIB3, UAP1, GARS1, S100P, USO1, WARS1, TMEM39A, ALG5, SEC61B, ATF4, SSR3, TXNDC15, SSR1, DERL2, POU2AF1, MZB1, NANS, TRAM1, HSPA5, ISG20, PSMD2, RAD9A, TNFRSF17,
CALR, ERP44, NIBAN1, DNAJC10, ARF4, LRRC59, ARFGAP3, SPCS3, SEC24A, SLC3A2, TMED2, CTH, RABAC1, AARS1, FNDC3A, XPOT, MTFR1, UFM1, UBE2J1, RPN2, PSAT1, PCK2, TMED10, YARS1, NUPR1,
SEC63, SLC2A10, SEC31A, GMPPA, UGDH, CYB561, SSR2, CBLB, PGM3, STC2, RRBP1, FNDC3B, SLC7A1, MIR22HG, MIS12, TMEM50B, GORASP2, JCHAIN, TES, BET1, CKAP4, ARL1, SARS1, COPG1, KDELR2,
ARCN1, SRPRA, IFRD1, EAF2, GOT1, AGR2, TMEM258, TNFRSF10B, GOLGA5, MTHFD2, INHBE, PRRC1, PJA2, DAD1, SEC61G, TMEM45A, TSC22D3, SEC23B, SUCO, CDK5RAP3, ELL2, SLC38A10, WFS1, TMEM214, CXCL2,
SLC1A4, GRB10, GOLPH3L, SLC31A1, CLINT1, GOLT1B, H1-0, DPAGT1, CCPG1, SHMT2, COPA, SAR1B, TMEM41B, TMED7, HDLBP, MGAT2, SAT1, CARS1, LMAN1, IBTK, ATP2A2, CREB3L1, ASS1, OSBP, ATF6,
TMED9, COPE, SLC1A5, RIOX2, CLDND1, VEGFA, LARP6, TSPYL2, GOLGB1, ERO1B, SEC13, MUC5B, MLEC, COL15A1, NCK1, SIL1, SLAMF7, CSTA, ASPH, ERO1A, EPRS1, MBNL2, CHPF, DAP, DYRK3,
SEL1L3, COPB1, SNHG32, GALNT3, PRSS16, SLC7A5, CD55, NRBF2, IARS1, TARS1, HAX1, LTF, NFE2L1, LOX, CALU, COL5A2, YIF1A, TCN1, CRELD1, TTC17, SCFD1, MS4A3, ARFIP2, WDR45, ABCA5,
OS9, MIA3, MARS1, ATF3, CREG1, CTBS, TNFAIP6, PPP1R15A, ATP2B1, TPP2, AACS, EDEM2, PITX3, BLVRB, ARMCX2, MOCOS, IFT20, TFG, SND1, TVP23B, CYTIP, TBC1D8B, MAP1LC3B, DDX42, NEBL

Decreased expression (249):
HSPA1A, STMN1, PRKAR2B, FGFR3, NMU, CENPF, MCM6, SNX10, CCNA2, KIF20A, TYMS, LMNB1, DLGAP5, LAPTM4B, ASPM, TRIP13, CXCL14, CRABP2, CENPU, PBK, GINS2, BIRC5, TMT1A, PLBD1, DCK,
CDK1, LGALS3BP, TOP2A, MCM2, BAMBI, FERMT1, IL13RA2, EMP2, MCM5, CAV1, HSPB8, MCM3, GINS1, MMP7, S100A2, TMSB15A, HMGB2, TUBB4B, NREP, GPNMB, MAD2L1, CHKB, KRT19, UNG, RRM2,
KIF11, RAD54B, GLUL, POLE2, PEG10, MCM4, PCLAF, DEK, RACGAP1, CLU, RGS2, CXADR, PCNA, BUB1, CDC20, HMGA2, MSH2, CCNB2, CRYAB, OLFM1, PSRC1, ARID4A, DHFR, IFITM1, CRYZ,
TPX2, RHOB, SMS, SLCO4A1, CDC7, BARD1, TUBB2A, MARCKSL1, FANCI, KIF18B, TM4SF1, WEE1, SLC6A2, AURKA, HPRT1, KIF4A, NCAPG, S100A10, HNRNPA2B1, TTK, MCM7, TRIB2, ATAD2, NDC80, EPCAM,
PRC1, HSPB1, ZSCAN18, OIP5, CD320, MAFB, MYBL2, GTSE1, MYBL1, INSIG1, ACAT2, FOXM1, PLK1, PXMP2, SMC2, TACC3, ASF1B, PEBP1, S100A8, EFEMP1, LBR, PAFAH1B3, HSPA8, SKP2, NME4,
H2AX, PCP4, KRT13, MELK, CSRP2, ARHGDIB, KAZN, PKIA, CENPE, FHL1, NSG1, KANK2, TUBB3, ANP32A, SUMO3, TMEM14A, KIF14, HELLS, MGAT4B, CKAP2, RERE, CDCA3, FGL2, TUBA1A, QPCT,
INSM1, FASN, TACSTD2, LUM, KANK1, SNRNP25, MTHFD1, YWHAH, DHCR24, CEP55, MT1M, CHEK1, AP2M1, ACOT7, CDK2, CDC42, COL4A1, MCM10, STON1, RPS6KA1, KIF15, C7, GLO1, RARRES2, AURKB,
CHRDL1, YWHAQ, IGLL1, TMEM97, SPR, SLC3A1, RFC3, SET, HSPE1, KIF23, LYPD1, SYNE2, GPSM2, TTC39A, TPM1, SUV39H1, LIG1, DCT, ZWINT, CBX3, ENG, BEX1, CKS2, ACP5, SMC4,
PRKDC, BIN1, HS3ST1, MKI67, GSTM3, CAT, EHD3, NCAPH, S100A4, GALNT11, PPP1R1A, RFC5, CAPZB, FANCL, ECT2, RRM1, GALNT2, RALGDS, PRKD3, DNMT1, PRSS23, FXYD6, GAL, PPT1, GAS1,
RFC2, HMMR, MYB, C1QB, RANBP1, BTBD1, LAMA5, SPC25, HSPA2, PLXNA1, ENPP2, NR2F2, TRIM28, HLA-DPA1, MGP, EFHD2, AKAP12, RTN4, TNC, FLNA, EPB41L2, EFHD1, LEPR, NEK2

Link: https://ncbi.nlm.nih.gov/gene/3309
